PSMB9
Homo sapiens, Harmonizome dataset LINCS L1000 CMAP CRISPR Knockout Consensus Signatures

proteasome (prosome, macropain) subunit, beta type, 9. The proteasome is a multicatalytic proteinase complex with a highly ordered ring-shaped 20S core structure. The core structure is composed of 4 rings of 28 non-identical subunits; 2 rings are composed of 7 alpha subunits and 2 rings are composed of 7 beta subunits. Proteasomes are distributed throughout eukaryotic cells at a high concentration and cleave peptides in an ATP/ubiquitin-dependent process in a non-lysosomal pathway. An essential function of a modified proteasome, the immunoproteasome, is the processing of class I MHC peptides. This gene encodes a member of the proteasome B-type family, also known as the T1B family, that is a 20S core beta subunit. This gene is located in the class II region of the MHC (major histocompatibility complex). Expression of this gene is induced by gamma interferon and this gene product replaces catalytic subunit 1 (proteasome beta 6 subunit) in the immunoproteasome. Proteolytic processing is required to generate a mature subunit. [provided by RefSeq, Mar 2010] (NCBI Entrez Gene Database, 5698)

Link: https://ncbi.nlm.nih.gov/gene/5698
Set type: gene perturbation
Association: gene-gene associations by differential expression of gene A following perturbation of gene B
Measurement: gene expression by L1000 assay

Increased expression (249):
GPRC5A, ADI1, TFPI2, TACSTD2, MAGEA3, AREG, KRT7, KRT13, SCGB1D2, CITED2, KRT15, SPRR3, PDE8B, DKK1, KRT18, KRT8, AMIGO2, KRT23, ANXA3, SERPINB2, COL4A3, ARNT2, IKBKE, KCNJ16, ADM,
H2BC5, SCGB2A2, RGCC, KYNU, INHBB, KRT6A, SMAD3, MET, MT1X, PRPF4, PEG10, P3H2, FERMT1, MME, MT1H, DDX10, STC2, EREG, BHMT, MT1G, HHEX, HSPA1A, H2AC6, NAV2, MYBPC1,
ORC1, PPBP, S100A8, GRK5, GOLGA8A, EFEMP1, MEIS2, CAV2, POSTN, FBN2, FNDC3B, H1-2, PBX1, HPGD, FXYD5, HK2, MT1E, BTF3P11, CEACAM6, CUX1, HBD, MAP3K7CL, H2BC12, EXT1, SALL1,
BDNF, ID1, LHFPL2, PFKFB3, DHRS3, TPBG, MT1HL1, NTRK2, EGR1, GPX1, PLOD2, XIC, PTN, CYP27B1, PSCA, KANK1, S100A9, MYL1, NEBL, MID1, ID3, S100A7, EHD3, SIRT3, STC1,
FOXE1, MKNK2, TTN, CEACAM1, PARD3, PACSIN3, TNNC1, VEGFA, TNNT1, GNG11, ZNF395, ATP6V1G1, DNMT3A, KRT19, PLK1, MAGEA12, TIMP1, CDK14, RND3, PLCB4, MEST, PSG5, MYL2, CYB5A, SLC2A5,
PCNA, GJA1, MYOF, CANX, SPRR1B, FGD6, ALOX5, S100A2, MT2A, NELL1, MALL, PSMD5, IPO7, PDE4B, OPHN1, GABRE, ADAM10, ACOX2, LYN, NT5E, STOM, MT1F, AUH, LYPD3, ADGRL2,
TNFRSF21, SLC38A1, CD38, IGFBP5, ISG20, SAT1, BCAS4, POU4F1, SCGB2A1, NDNF, AIM2, DNAJB9, KLHL41, RYR1, RGS13, MS4A3, LBH, SERPINB1, ANXA1, FZD10, ZNF721, CYP24A1, NOP56, TNC, NPR3,
CSRP3, ATP1A2, RAB14, ABCC3, CXCL8, NMU, CKM, SERPINB8, VEGFC, HLA-DQA1, PCLAF, TMEM243, PAPSS2, WSB1, UPK1B, SNX5, OFD1, CRABP1, MXI1, RBMS1, CSGALNACT1, DGKD, TENT4A, WASF1, PTPN4,
CAMK2N1, ZNF83, PITX1, PDIA4, GATM, OXTR, TCL1A, MEF2C, NEFH, MYBPC2, S100P, PLA2G4A, CRABP2, SLN, CX3CR1, HSPB3, PIK3CA, SERPINB5, LRRC2, KRT17, RBM47, TBC1D9, KL, CAV1, TPM4,
PHLDA2, MID1IP1, SCD5, IGF2BP3, ALB, METAP1, TGFB1, SMPX, RNF128, IRS1, ETS1, IRAK1, FOXF2, MPZL2, EPB41L1, WWC1, TNS3, YPEL5, CAMK2G, ADORA2B, LOXL2, CEBPB, PTPRO, CYP4B1

Decreased expression (250):
CHP1, NFKBIE, IKZF1, PRUNE2, CRIP2, MCOLN1, PROM1, CXCL14, ASPN, SERPINF1, TPPP3, SPON1, MFAP5, FAR2, DCN, TSPAN8, COMP, HAT1, ADH1B, PLA2G2A, MAP7, DEGS1, SST, CRIP1, LCN2,
ABCA8, REG1A, ENO2, C1QTNF3, ABHD4, CXCL12, CPVL, TNFAIP3, RNF144A, TXNIP, RCAN2, CD36, CFH, NINJ2, CTSK, RGS1, ZW10, UGT2B15, MLF1, TUBA1A, LPIN1, PCSK1, IFITM1, NAP1L3, SOSTDC1,
FBLN5, SFRP4, CCR7, LRRC15, MYB, LIMK2, PIN1, SPINK2, PDGFRL, C1R, LEPR, CD2, ACOT7, SELL, PCSK1N, REG3A, GSN, FGFR3, AEBP1, BEX3, VWA5A, PCOLCE, LOXL1, SIDT2, CD4,
C1S, PRSS3, GAS7, CHCHD7, SLC44A4, CILP, CCL19, COL10A1, CCP110, RAPSN, DHCR24, APOD, TOB1, LZTFL1, CLEC3B, APLP1, INSM1, GMDS, CNPY3, PRKCB, ENPP2, PDCD4, FEZ1, DDB2, MSLN,
CHRDL1, LAPTM4B, CDK2AP1, BIRC3, KIF1B, LGALS1, AMD1, CHKB, FXYD6, CASP10, IP6K2, CLCA1, CD3D, SNAP25, ADH1C, NNMT, CFTR, ARHGAP15, CDCA4, SUCO, MPHOSPH9, TRPM4, SASH3, MYRF, ANO10,
CFB, COL6A2, GPM6B, KLK5, SCGN, ISLR, RTN1, COX7A1, RARRES1, SLA, PSAT1, ARRB1, NPTX2, PHTF2, UGT2B17, CDK19, SEMA4D, SLC29A1, ACSL1, CLU, DUSP22, MICAL2, FAM30A, PRR7, PTGER4,
TRIM36, MEN1, ZNF217, MUC4, MBL2, CHN2, TCIM, JAM3, ARID4B, SLC46A3, RBM3, KLF10, GPR183, HLA-DPA1, TPSAB1, DAAM2, KIT, LGALS2, SKIC8, GSTA4, OPTN, AHR, BCL11B, PPP2R1B, AGR2,
PPM1H, ELN, SPARC, COL9A3, CLDN3, PLTP, MYO6, ACKR1, IL10RA, TM7SF2, CEP15, XPNPEP1, TPD52, LANCL1, KAZN, PER2, CRLF1, AMDHD2, TMC5, EMILIN1, TNFRSF1B, MAFB, SOX9, COL3A1, NFATC3,
ITGBL1, ATXN1, SORBS1, FBN1, GIMAP5, MYBL2, MAGED1, SECISBP2L, DDX11, RAMP1, ERAP2, VCAM1, RETREG1, ENPP1, GPR171, FBLN2, DPT, ECI2, VPS72, SFXN3, NAAA, DAPK1, PDLIM2, EXPH5, ACAT2,
CLGN, PSME1, TCN1, MAN1C1, CSTF2T, MMP11, FCN1, NPLOC4, DHCR7, HLA-DRA, SERPING1, IFT52, OGDHL, ATP8A1, TARP, ARHGEF40, JAM2, TPPP, ADAMTS1, LYZ, RPS5, RUNX1, CALML5, ARG1, NUPR1
